BRD-K04695623_-666_MCF7_6.0_h_10.0_um
Homo sapiens, Harmonizome dataset LINCS L1000 CMAP Signatures of Differentially Expressed Genes for Small Molecules

Set type: small molecule perturbation
Association: gene-small molecule associations by differential expression of gene following small molecule perturbation
Measurement: gene expression by L1000 assay

Increased expression (67):
PSAP, SLC7A11, PRDX2, GOT1, ADAMDEC1, CSTA, SHMT2, ATF3, CCNB1IP1, STMN2, CD24, CCND2, IARS1, 1060P11.3, MOCOS, DDIT3, NUPR1, TSC22D3, SLC7A7, AQP3, YARS1, PHGDH, PSAT1, ASS1, STC2,
ARHGEF2, ZHX2, ASNS, GARS1, PAPSS2, CHAC1, SST, GFPT1, SLC1A4, NFIL3, IFRD1, GTPBP2, CBS, TLE1, FGF13, HSPA13, SERPINE2, NIBAN1, WARS1, NEAT1, CCPG1, SLC38A2, EDNRB, HBD, HERPUD1,
PCK2, DUSP1, ATF4, IFITM1, VLDLR, THBS2, TNFAIP6, DDIT4, TRIB3, RHOBTB3, PDZK1IP1, MYC, CTH, ID2, MAP7, CYP1B1, MARS1

Decreased expression (32):
- ATF5 (activating transcription factor 5)
- C2CD2 (C2 calcium dependent domain containing 2)
- CA12 (carbonic anhydrase 12)
- CAST (calpastatin)
- CCND1 (cyclin D1)
- CDC25A (cell division cycle 25A)
- COL6A1 (collagen type VI alpha 1 chain)
- DBI (diazepam binding inhibitor, acyl-CoA binding protein)
- EHD1 (EH domain containing 1)
- FABP5 (fatty acid binding protein 5)
- FOSL1 (FOS like 1, AP-1 transcription factor subunit)
- FSCN1 (fascin actin-bundling protein 1)
- IGF2BP3 (insulin like growth factor 2 mRNA binding protein 3)
- LBH (LBH regulator of Wnt signaling pathway)
- LRP4 (LDL receptor related protein 4)
- MAGEA3 (MAGE family member A3)
- MAGEA6 (MAGE family member A6)
- MFAP2 (microfibril associated protein 2)
- MT1E (metallothionein 1E)
- MXRA7 (matrix remodeling associated 7)
- NQO1 (NAD(P)H quinone dehydrogenase 1)
- PDGFA (platelet derived growth factor subunit A)
- PEG10 (paternally expressed 10)
- PWP1 (PWP1 homolog, endonuclein)
- SCML1 (Scm polycomb group protein like 1)
- SCRN1 (secernin 1)
- SERPINB9 (serpin family B member 9)
- SLC75A1 (solute carrier family 75 member 1)
- TACSTD2 (tumor associated calcium signal transducer 2)
- TSPAN5 (tetraspanin 5)
- UBE2S (ubiquitin conjugating enzyme E2 S)
- ZDHHC6 (zDHHC palmitoyltransferase 6)
